Organism: Homo sapiens
Source: Harmonizome dataset LINCS L1000 CMAP Signatures of Differentially Expressed Genes for Small Molecules
Set type: small molecule perturbation
Association: gene-small molecule associations by differential expression of gene following small molecule perturbation
Measurement: gene expression by L1000 assay

Increased expression (115):
- COL6A1 (collagen type VI alpha 1 chain)
- CETN2 (centrin 2)
- SLC39A4 (solute carrier family 39 member 4)
- SLIT2 (slit guidance ligand 2)
- ITM2A (integral membrane protein 2A)
- TTC3 (tetratricopeptide repeat domain 3)
- GUCY1A1 (guanylate cyclase 1 soluble subunit alpha 1)
- TNS1 (tensin 1)
- CLU (clusterin)
- TMSB15A (thymosin beta 15A)
- COL11A1 (collagen type XI alpha 1 chain)
- CPE (carboxypeptidase E)
- MAGEA3 (MAGE family member A3)
- PROS1 (protein S)
- IFITM1 (interferon induced transmembrane protein 1)
- ERBB4 (erb-b2 receptor tyrosine kinase 4)
- IL1R1 (interleukin 1 receptor type 1)
- RGS5 (regulator of G protein signaling 5)
- FLRT2 (fibronectin leucine rich transmembrane protein 2)
- STC1 (stanniocalcin 1)
- IGFBP3 (insulin like growth factor binding protein 3)
- LOC100272216
- EGR1 (early growth response 1)
- ME1 (malic enzyme 1)
- GADD45B (growth arrest and DNA damage inducible beta)
- PTGDS (prostaglandin D2 synthase)
- GUCY1B1 (guanylate cyclase 1 soluble subunit beta 1)
- CTTN (cortactin)
- CCL20 (C-C motif chemokine ligand 20)
- KCNMA1 (potassium calcium-activated channel subfamily M alpha 1)
- AOC3 (amine oxidase copper containing 3)
- TP53TG1 (TP53 target 1)
- 1060P11.3
- CDH1 (cadherin 1)
- ADAMTS1 (ADAM metallopeptidase with thrombospondin type 1 motif 1)
- HSP90B1 (heat shock protein 90 beta family member 1)
- DSP (desmoplakin)
- SLPI (secretory leukocyte peptidase inhibitor)
- HMGN5 (high mobility group nucleosome binding domain 5)
- ANO1 (anoctamin 1)
- THY1 (Thy-1 cell surface antigen)
- SELENOP (selenoprotein P)
- RBP4 (retinol binding protein 4)
- ALDH5A1 (aldehyde dehydrogenase 5 family member A1)
- ABCG1 (ATP binding cassette subfamily G member 1)
- FBLN1 (fibulin 1)
- CTSC (cathepsin C)
- LAMP3 (lysosome associated membrane protein 3)
- FOLR1 (folate receptor alpha)
- SLC39A6 (solute carrier family 39 member 6)
- PERP (p53 apoptosis effector related to PMP22)
- CAV1 (caveolin 1)
- ACKR1 (atypical chemokine receptor 1 (Duffy blood group))
- HEXA (hexosaminidase subunit alpha)
- CKB (creatine kinase B)
- A2M (alpha-2-macroglobulin)
- ADH1B (alcohol dehydrogenase 1B (class I), beta polypeptide)
- PLVAP (plasmalemma vesicle associated protein)
- GPM6A (glycoprotein M6A)
- MAGEA6 (MAGE family member A6)
- TIMP3 (TIMP metallopeptidase inhibitor 3)
- PGK1 (phosphoglycerate kinase 1)
- CCL5 (C-C motif chemokine ligand 5)
- ADIRF (adipogenesis regulatory factor)
- CD48 (CD48 molecule)
- CD84 (CD84 molecule)
- PTGER3 (prostaglandin E receptor 3)
- HES1 (hes family bHLH transcription factor 1)
- RARRES2 (retinoic acid receptor responder 2)
- CFD (complement factor D)
- CES1 (carboxylesterase 1)
- SPARCL1 (SPARC like 1)
- DHRS2 (dehydrogenase/reductase 2)
- FABP4 (fatty acid binding protein 4)
- AQP1 (aquaporin 1 (Colton blood group))
- MMP9 (matrix metallopeptidase 9)
- ITM2C (integral membrane protein 2C)
- RBP1 (retinol binding protein 1)
- SCGB1A1 (secretoglobin family 1A member 1)
- SERPINF1 (serpin family F member 1)
- AAMDC (adipogenesis associated Mth938 domain containing)
- FAM107A (family with sequence similarity 107 member A)
- SERPING1 (serpin family G member 1)
- ITGAV (integrin subunit alpha V)
- STAB1 (stabilin 1)
- ALDH1A2 (aldehyde dehydrogenase 1 family member A2)
- HLA-DQB1 (major histocompatibility complex, class II, DQ beta 1)
- DPT (dermatopontin)
- GPNMB (glycoprotein nmb)
- TRAC (T cell receptor alpha constant)
- CD3D (CD3 delta subunit of T-cell receptor complex)
- TSPAN6 (tetraspanin 6)
- SLC35A3 (solute carrier family 35 member A3)
- VWF (von Willebrand factor)
- CYP4B1 (cytochrome P450 family 4 subfamily B member 1)
- FOXF1 (forkhead box F1)
- RGS16 (regulator of G protein signaling 16)
- HLA-DQA1 (major histocompatibility complex, class II, DQ alpha 1)
- ENPP2 (ectonucleotide pyrophosphatase/phosphodiesterase 2)
- TSPAN13 (tetraspanin 13)
- TYROBP (transmembrane immune signaling adaptor TYROBP)
- HPGD (15-hydroxyprostaglandin dehydrogenase)
- NR4A1 (nuclear receptor subfamily 4 group A member 1)
- XIST (X inactive specific transcript)
- GUK1 (guanylate kinase 1)
- ID3 (inhibitor of DNA binding 3)
- TPGS2 (tubulin polyglutamylase complex subunit 2)
- GUSBP3 (GUSB pseudogene 3)
- TMEM14B (transmembrane protein 14B)
- EGFL6 (EGF like domain multiple 6)
- MFAP4 (microfibril associated protein 4)
- ATF3 (activating transcription factor 3)
- NME1 (NME/NM23 nucleoside diphosphate kinase 1)
- PLTP (phospholipid transfer protein)
- ACKR3 (atypical chemokine receptor 3)

Decreased expression (75):
AHNAK, AP2B1, APOBEC3B, ARF6, ATP1B1, C2CD5, CASP7, CCNA2, CCNB2, CDC20, CDC25A, CDC25B, CEACAM5, CGRRF1, CHST2, CRK, CTBP2, CXCL14, DKK1, DNAJB1, DNMBP, ELF5, EREG, FBL, FOSL1,
FZD7, GABRP, GCH1, HSPA8, IGFBP4, JADE2, KLF4, KRT15, KRT6B, LASP1, LBR, LMNB1, MALL, MAP4K4, MAPKAPK2, MCM3, MELK, MRPS30, MYO10, NET1, NOTCH2, OGFRL1, PCNA, PDE4B, PFKP,
PLAC8, PLK1, PLK2, PROM1, PSD3, PTX3, RAD23B, RNPS1, S100A12, SCAND1, SERPINB9, SLC16A3, SMAD3, TCN1, TIMM9, TMPO, TRAM2, TRIM2, TXLNA, UGCG, USP1, USP22, VAPA, VCAN, YWHAE

Gene set: BRD-K13390322_AT-7519_MDAMB231_24_h_1.11_um
